# HOXA4

Organism: Homo sapiens
Source: CM4AI KOLF21J CRISPRi Gene Perturbation Atlas, Harmonizome

Up-regulated genes (211):
OR11G2, TRPM1, FAM90A26, CLEC2B, FOLR1, OR10A2, HAPLN2, KLK12, FREY1, GGT5, STYXL2, TAS2R5, GID4, PITX3, ENTPD8, DPP10, ASZ1, NT5C, NT5C1A, SPI1, CACNG1, KCNA6, MINAR2, KCNK9, LRWD1,
ANKRD61, SLC25A45, HTRA4, PRR20G, MIOX, AKR1B15, GJB6, OPALIN, MCOLN2, RBBP8NL, PGLYRP2, C17orf75, UTS2, SPDYE6, RAB5IF, SYCP1, TRHR, ZNF552, CACNG3, NICN1, PEG10, PROX2, TBX20, LGALS4, POU3F2,
NPAP1, ETFRF1, ATP6V1H, SYTL4, TSHZ1, LRG1, EXOC3L4, CLTRN, ZNF831, RAX, EPCIP, ZNF609, ALAS2, C2CD4A, FZD9, MACO1, UMOD, BTBD16, HNF1B, BSND, LAPTM5, DDX25, OIP5, PLCZ1, LRIG3,
OR52N4, DYDC1, NANOGP8, SPAM1, ACE2, FAM90A12, SPEGNB, SACK1A, APOL1, ANKRD30A, NRP2, KCNE4, C4orf17, TMIGD1, NIPAL4, MAGI2, ALPG, DNAAF6, ACSM4, IQGAP1, OPN1SW, SPAAR, SPPL2B, ITGBL1, SDSL,
SPINK14, GOLGA6C, MGARP, SNAI2, FRS2, TMEM176B, SETBP1, FIMP1, PRR15L, TIMM44, MYMK, CAPN14, PRH1-TAS2R14, KCNJ13, GHRH, HUS1B, PCCA, SPINK9, PLN, SLFN12L, NLRP7, FBXO47, C11orf86, CHRNA9, NUTM2B,
C12orf56, CATIP, MAP1B, FRY, DLX4, CPLX4, RGPD4, CCDC9B, WNT8A, OR51B5, FUBP3, CFAP99, FLACC1, TMEM51, CIMIP4, VSIG10L2, COX7B2, VTA1, ASIC1, DLL4, GJA4, MEIG1, TMEM108, TUBGCP3, PHC3,
NFIX, APOL6, GRIA2, CATSPERZ, CYP2C9, BCL2L15, H1-3, ARL5C, SMIM31, TMEM266, ZNF276, ISL1, NSMF, UBQLNL, TMEM86A, NPTX2, LGSN, LAMB4, MAGEB3, NCOR1, MILR1, LGALS7B, OR52P1, SERTM1, VAV1,
CD274, ITGAD, PCDHB11, C11orf87, DMBX1, MPPED2, DNAJC22, UGT2B7, DDC, TEX35, TRPV5, SSTR3, PTPRS, C6orf58, CDC42BPA, WFDC11, DENND2B, C22orf42, EDC3, ADRA1B, AKR7L, TPBGL, GARIN1A, MAGEA2, PLCD4,
PGLYRP1, TNFSF9, LANCL3, SPIN2A, GNRH1, IL6R, ORAI2, ITPKA, RAD9B, LRRFIP2, FUT6
